Gene list: Amsacrine
Species: Homo sapiens
Database: Harmonizome dataset DeepCoverMOA Drug Mechanisms of Action
Link: https://pubchem.ncbi.nlm.nih.gov/compound/2179
Set type: drug perturbation
Association: gene-small molecule associations by differential expression of gene following small molecule perturbation
Measurement: protein expression by mass spectrometry

High expression (99):
PAH TMEM59 LAPTM4A APOB ITM2B DNAH14 NDFIP1 NDFIP2 ITM2C APLP2 APOE LRP10 TMEM248 GINM1 TNFRSF10B NCOA4 NPDC1 SPINT2 TNFRSF10D TP53I3 AREG IFNGR1 MFAP3L HAS3 TAX1BP1
NBR1 ADGRG1 RNF19B IL13RA1 FGFBP1 MAP1LC3B2 CDKN1A IL10RB SULF2 SDC4 ZDHHC9 PSAP FAS APP HMGCS1 TP53 GDF15 RNF149 IL6ST UGCG SLC16A6 OSMR PLEKHB2 HGFAC SMTN
CRIM1 F3 SERPINB5 HLA-B MFGE8 SERINC3 IDI1 FDFT1 JAG1 F5 CTSL CCNE1 SERINC1 FGFR2 EREG DGKA LDLR B4GALT5 HMGCR CLDND1 PTPRU DDB2 CCND3 GRN TMEM185B
UNC5B UBL3 SQSTM1 ACVR1B PTPRS RHOD ADIPOR1 ADGRG6 RRM2B GJC1 CALCOCO2 RHOB TGFBR1 CCNE2 RINL LRP11 LAMA3 MSMO1 MPZL2 RAET1G PCDH1 EPS8L2 FBXO41 FAT1

Low expression (98):
ITGAM PSRC1 LMOD1 CDT1 H1-2 LMO4 FNIP1 E2F2 GGH KMT5A CCDC170 CPVL NAGA CTBS IKZF5 ADGRV1 TIMM9 MCTS2 ODC1 WRN NOVA2 CDKN3 ARSK NAGLU TCF7L2
ZNF165 G2E3 SAPCD2 BICRAL NTHL1 DEPDC1 TMEM231 CTSC PLK1 BLOC1S5 TOP2B CCDC91 CDC25B AKNA OBI1 SIAE H1-10 GLA EXO1 TMEM222 ZBTB14 LGALS1 TCF12 SELENOW PRCP
FBF1 MPND CEP55 N4BP2L2 ZBTB9 H1-3 ZSWIM7 H2AC25 UBXN2A THAP1 H3C15 GM2A PPP1R15B RNF216 ZNF611 RGS3 JADE1 DPP7 AEBP2 ZFHX2 TIPE1 MMADHC CDC20 GTF2A1 TSEN15
CHEK1 SUN2 H2BC20P COMMD5 SEMA3A ID1 GPT2 GNS ACTBL2 ZRANB3 CENPE H3C1 CIZ1 CLN5 MDC1 PHF19 CCDC57 SMAD3 MNT GLB1 CCDC85B MAZ MTF1
